Organism: Homo sapiens
Source: Harmonizome dataset Tahoe Therapeutics Tahoe 100M Perturbation Atlas
Set type: drug perturbation
Association: gene-drug perturbation associations by differential expression of gene following drug perturbation
Measurement: gene expression by RNA-seq

Increased expression (100):
ZC3H3 HSP90AA1 CACNG2 FLNA POTEF RCAN3 FN1 TEX14 PLAU SFTPA2 YBX1 MYH9 CCND1 GRHL1 KNOP1 PEG10 NBDY FOSL1 THBS1 S100A6 LMO7 HLA-A GALC GDPD4 TMSB4X
CANX RPL19 FTH1 EIF5AL1 VPS72 KRT81 HSPD1 ECI1 PLEC CXCL3 EEF2 HLA-B CXCL1 DNAL1 RAP1GAP2 PSMG3 KIAA2012 IER2 RPL37A RHOF NXN MSTO1 PTX3 SARM1 CYB5D2
TPM4 HMGA1 RIN2 SERBP1 YWHAQ CTSD TPM3 LDHB TNFAIP2 PA2G4 KRT18 EIF4G2 BICRAL DHFR RPN1 SMC1A NUCKS1 DDX56 KIF9 CST3 CYCS RPS12 SHQ1 RPL35 SFRP1
ZNF354A NOLC1 CAPN2 MRPL16 RANBP1 HLA-C PDAP1 TMSB10 ACADVL RABEP1 PDE8B ATP5F1B PEA15 CCT5 RPL11 HSP90AB1 TPM2 CCDC183 RPS17 STXBP1 CDA DCAF7 SEMA4A SERPINB9 GANAB

Decreased expression (100):
GAPDH, NAMPT, FNDC3B, GBE1, NDRG1, PTGS2, ITGA2, EXT1, RBPJ, PRRC2C, TRIO, MT2A, AHR, ARID4B, RICTOR, PLOD2, HIF1A, PTK2, ITGA1, HSP90B1, ERO1A, TXNIP, P4HA1, TPR, KMT2E,
JMJD1C, ELL2, CENPF, HSPA5, RBM39, KMT2C, EPS8, BIRC6, ZNF292, ACBD3, WAC, GOLGA4, HMGA2, SMAD3, OGA, MCTP2, NIPBL, UBR5, NEK7, OSMR, MAP4K4, FNBP1, SQSTM1, COPA, CTNNB1,
RNF145, ATP2B1, KDM5B, CYP1B1, TMEM165, EFNA5, ASH1L, CXCL8, MBD5, RAB1A, SMYD3, SPAG9, PLEKHA5, SUCO, LCORL, MAP3K2, HELZ, RTN4, DENND5B, CD109, FAM13A, GLIS3, ZFAND3, RB1CC1, DOCK5,
RERE, TAS2R14, CEP350, GPCPD1, ERBIN, ETNK1, ASPH, CDC73, SEC31A, SETD5, CARD16, GCC2, UGCG, CLTC, AGAP1, ANKRD28, PUM2, NFAT5, TENT2, AKAP9, MAP3K5, ABCA1, TBC1D8, POLR2A, MKLN1

Gene set: Dinaciclib_SW 900
Dinaciclib perturbation in SW 900 cell line (Tahoe Therapeutics)
